# MK-886-601

Organism: Homo sapiens
Source: Harmonizome dataset CMAP Signatures of Differentially Expressed Genes for Small Molecules
Set type: small molecule perturbation
Association: gene-small molecule associations by differential expression of gene following small molecule perturbation
Measurement: gene expression by microarray

Increased expression (99):
- AAGAB (alpha and gamma adaptin binding protein)
- ACADS (acyl-CoA dehydrogenase short chain)
- ACVR1B (activin A receptor type 1B)
- APOBEC2 (apolipoprotein B mRNA editing enzyme catalytic subunit 2)
- AQP3 (aquaporin 3 (Gill blood group))
- ARHGEF9 (Cdc42 guanine nucleotide exchange factor 9)
- ARMH3 (armadillo like helical domain containing 3)
- ARNT (aryl hydrocarbon receptor nuclear translocator)
- ATXN8OS (ATXN8 opposite strand lncRNA)
- BAX (BCL2 associated X, apoptosis regulator)
- BICD1 (BICD cargo adaptor 1)
- BRAP (BRCA1 associated protein)
- CCDC87 (coiled-coil domain containing 87)
- CD86 (CD86 molecule)
- CLIC4 (CLIC family member 4)
- CLN8 (CLN8 transmembrane ER and ERGIC protein)
- CNOT4 (CCR4-NOT transcription complex subunit 4)
- CNTFR (ciliary neurotrophic factor receptor)
- CRHR2 (corticotropin releasing hormone receptor 2)
- CRYAB (crystallin alpha B)
- CYP17A1 (cytochrome P450 family 17 subfamily A member 1)
- CYP2A7 (cytochrome P450 family 2 subfamily A member 7)
- DLK2 (delta like non-canonical Notch ligand 2)
- DTX3 (deltex E3 ubiquitin ligase 3)
- ENG (endoglin)
- ERCC4 (ERCC excision repair 4, endonuclease catalytic subunit)
- GADD45B (growth arrest and DNA damage inducible beta)
- GPATCH4 (G-patch domain containing 4 (gene/pseudogene))
- GREB1L (GREB1 like retinoic acid receptor coactivator)
- HIPK2 (homeodomain interacting protein kinase 2)
- HLA-G (major histocompatibility complex, class I, G)
- HMX1 (H6 family homeobox 1)
- ICAM1 (intercellular adhesion molecule 1)
- IL1B (interleukin 1 beta)
- IL2RG (interleukin 2 receptor subunit gamma)
- IL7R (interleukin 7 receptor)
- KLHL28 (kelch like family member 28)
- LARP6 (La ribonucleoprotein 6, translational regulator)
- LLGL1 (LLGL scribble cell polarity complex component 1)
- LOC647070
- MAN1C1 (mannosidase alpha class 1C member 1)
- MAP3K14 (mitogen-activated protein kinase kinase kinase 14)
- MAPK1 (mitogen-activated protein kinase 1)
- MAX (MYC associated transcriptional regulator X)
- MED28 (mediator complex subunit 28)
- MMP17 (matrix metallopeptidase 17)
- MPPED1 (metallophosphoesterase domain containing 1)
- MUL1 (mitochondrial E3 ubiquitin protein ligase 1)
- MYH7 (myosin heavy chain 7)
- NACA (nascent polypeptide associated complex subunit alpha)
- NF1 (neurofibromin 1)
- NNAT (neuronatin)
- NOS1 (nitric oxide synthase 1)
- NPRL2 (NPR2 like, GATOR1 complex subunit)
- NR4A1 (nuclear receptor subfamily 4 group A member 1)
- NRGN (neurogranin)
- PEX11A (peroxisomal biogenesis factor 11 alpha)
- PHF20 (PHD finger protein 20)
- PIK3C3 (phosphatidylinositol 3-kinase catalytic subunit type 3)
- PIP5K1A (phosphatidylinositol-4-phosphate 5-kinase type 1 alpha)
- PKNOX2 (PBX/knotted 1 homeobox 2)
- PLXNB1 (plexin B1)
- PRELP (proline and arginine rich end leucine rich repeat protein)
- PRKCA (protein kinase C alpha)
- RAB11B (RAB11B, member RAS oncogene family)
- RORC (RAR related orphan receptor C)
- RPS2 (ribosomal protein S2)
- RRP12 (ribosomal RNA processing 12 homolog)
- RSL1D1 (ribosomal L1 domain containing 1)
- SDC2 (syndecan 2)
- SEMA4G (semaphorin 4G)
- SH3BP2 (SH3 domain binding protein 2)
- SLA (Src like adaptor)
- SLC43A3 (solute carrier family 43 member 3)
- SLCO3A1 (solute carrier organic anion transporter family member 3A1)
- SMPD1 (sphingomyelin phosphodiesterase 1)
- SPDEF (SAM pointed domain containing ETS transcription factor)
- SPIN2A (spindlin family member 2A)
- SPRR1B (small proline rich protein 1B)
- SUGP2 (SURP and G-patch domain containing 2)
- SUSD4 (sushi domain containing 4)
- SVIL (supervillin)
- SYT17 (synaptotagmin 17)
- TBX21 (T-box transcription factor 21)
- TBXT (T-box transcription factor T)
- TRMO (tRNA methyltransferase O)
- TSPAN32 (tetraspanin 32)
- TUBA4B (tubulin alpha 4b)
- USP34 (ubiquitin specific peptidase 34)
- WDR48 (WD repeat domain 48)
- XYLT2 (xylosyltransferase 2)
- ZBED1 (zinc finger BED-type containing 1)
- ZC3H12A (zinc finger CCCH-type containing 12A)
- ZCCHC24 (zinc finger CCHC-type containing 24)
- ZMYM6 (zinc finger MYM-type containing 6)
- ZNF250 (zinc finger protein 250)
- ZNF473 (zinc finger protein 473)
- ZNF589 (zinc finger protein 589)
- ZNF91 (zinc finger protein 91)

Decreased expression (97):
- ABCG4 (ATP binding cassette subfamily G member 4)
- ACSL5 (acyl-CoA synthetase long chain family member 5)
- ACTG2 (actin gamma 2, smooth muscle)
- ADAMTS6 (ADAM metallopeptidase with thrombospondin type 1 motif 6)
- ADM2 (adrenomedullin 2)
- AHR (aryl hydrocarbon receptor)
- AKR1B1 (aldo-keto reductase family 1 member B)
- ALG12 (ALG12 alpha-1,6-mannosyltransferase)
- ALLC (allantoicase)
- AMT (aminomethyltransferase)
- ATOSB (atos homolog B)
- AURKC (aurora kinase C)
- AXIN1 (axin 1)
- BATF3 (basic leucine zipper ATF-like transcription factor 3)
- BCL11B (BCL11 transcription factor B)
- BCL2L14 (BCL2 like 14)
- BEAN1 (brain expressed associated with NEDD4 1)
- BEX1 (brain expressed X-linked 1)
- BNC1 (basonuclin zinc finger protein 1)
- BTNL3 (butyrophilin like 3)
- C4BPA (complement component 4 binding protein alpha)
- CAV3 (caveolin 3)
- CCDC71 (coiled-coil domain containing 71)
- CD3E (CD3 epsilon subunit of T-cell receptor complex)
- CENPQ (centromere protein Q)
- COBL (cordon-bleu WH2 repeat protein)
- COPZ2 (coat protein complex I subunit zeta 2)
- CPB1 (carboxypeptidase B1)
- CRIPT (CXXC repeat containing interactor of PDZ3 domain)
- CSN2 (casein beta)
- CTSK (cathepsin K)
- DLK1 (delta like non-canonical Notch ligand 1)
- EDA2R (ectodysplasin A2 receptor)
- EGFL7 (EGF like domain multiple 7)
- EHMT1 (euchromatic histone lysine methyltransferase 1)
- EMILIN2 (elastin microfibril interfacer 2)
- ERN2 (endoplasmic reticulum to nucleus signaling 2)
- F13A1 (coagulation factor XIII A chain)
- FAM76A (family with sequence similarity 76 member A)
- FARP2 (FERM, ARH/RhoGEF and pleckstrin domain protein 2)
- FBXO2 (F-box protein 2)
- FOXD1 (forkhead box D1)
- GJC1 (gap junction protein gamma 1)
- GPRIN2 (G protein regulated inducer of neurite outgrowth 2)
- HBD (hemoglobin subunit delta)
- HHLA1 (HHLA1 neighbor of OC90)
- HSPB7 (heat shock protein family B (small) member 7)
- INA (internexin neuronal intermediate filament protein alpha)
- IRF2 (interferon regulatory factor 2)
- KIFC3 (kinesin family member C3)
- KIR2DL5A (killer cell immunoglobulin like receptor, two Ig domains and long cytoplasmic tail 5A)
- LFNG (LFNG O-fucosylpeptide 3-beta-N-acetylglucosaminyltransferase)
- LINC00574 (long independently transcribed non-coding RNA 574)
- LRCH3 (leucine rich repeats and calponin homology domain containing 3)
- LRP3 (LDL receptor related protein 3)
- LRRC15 (leucine rich repeat containing 15)
- MAP2 (microtubule associated protein 2)
- MAP3K20 (mitogen-activated protein kinase kinase kinase 20)
- MINDY3 (MINDY lysine 48 deubiquitinase 3)
- MMP2 (matrix metallopeptidase 2)
- MT3 (metallothionein 3)
- MVP (major vault protein)
- NUDT18 (nudix hydrolase 18)
- PACC1 (proton activated chloride channel 1)
- PDE8B (phosphodiesterase 8B)
- PFAS (phosphoribosylformylglycinamidine synthase)
- PIN1 (peptidylprolyl cis/trans isomerase, NIMA-interacting 1)
- PLPPR1 (phospholipid phosphatase related 1)
- PRODH2 (proline dehydrogenase 2)
- PRRX1 (paired related homeobox 1)
- PTDSS2 (phosphatidylserine synthase 2)
- RASIP1 (Ras interacting protein 1)
- RELN (reelin)
- ROBO4 (roundabout guidance receptor 4)
- RPRM (reprimo, TP53 dependent G2 arrest mediator homolog)
- RPS4Y1 (ribosomal protein S4 Y-linked 1)
- SHARPIN (SHANK associated RH domain interactor)
- SND1-IT1 (SND1 intronic transcript 1)
- SRPX (sushi repeat containing protein X-linked)
- TCIRG1 (T cell immune regulator 1, ATPase H+ transporting V0 subunit a3)
- TINAGL1 (tubulointerstitial nephritis antigen like 1)
- TMEM39A (transmembrane protein 39A)
- TNS2 (tensin 2)
- TOR4A (torsin family 4 member A)
- TRIM8 (tripartite motif containing 8)
- UBQLN4 (ubiquilin 4)
- ULBP1 (UL16 binding protein 1)
- VIPR1 (vasoactive intestinal peptide receptor 1)
- VPS39 (VPS39 subunit of HOPS complex)
- WDR19 (WD repeat domain 19)
- ZBED2 (zinc finger BED-type containing 2)
- ZBTB22 (zinc finger and BTB domain containing 22)
- ZCCHC2 (zinc finger CCHC-type containing 2)
- ZNF134 (zinc finger protein 134)
- ZNF34 (zinc finger protein 34)
- ZNF770 (zinc finger protein 770)
- ZNF816 (zinc finger protein 816)
